beta-escin
Homo sapiens, DSigDB

Evidence: expression signature from Connectivity Map microarrays

Down in HL60 cells (2):
- MAPK14 (mitogen-activated protein kinase 14)
- COPA (coat protein complex I subunit alpha)

Up in MCF7 cells (6):
GEM, BMERB1, CEMIP, CGA, RCAN1, PHLDA1

Up in PC3 cells (76):
ADAMTS1 ADM ARC ATF3 CCL20 CD83 CDKN1A CSGALNACT1 CTH CXCL1 CXCL2 CXCL3 CXCL8 DDIT3 DDIT4 DSC2 DUSP1 EGR1 ETS2 FOS GADD45A GADD45B GEM H1-3 H2AC4
H2AC8 H2BC10 H2BC4 H2BC6 H2BC7 H2BC8 H4C1 H4C11 H4C12 H4C13 H4C14 H4C15 H4C16 H4C2 H4C3 H4C4 H4C5 H4C6 H4C8 H4C9 HDAC9 HMGCS1 HMOX1 HSPA6 IL11
IL24 IL33R IL6 INHBA INSIG1 JUN KLF6 KRT34 LOC100653049 MIR612 NCALD NEAT1 NFKBIA PMAIP1 PPP1R15A PTGS2 RCC1 RGS4 RHOB RND3 SMG7 SQSTM1 STC2 TGFB2 TNFAIP3
ZFP36
